Organism: Homo sapiens
Source: CM4AI KOLF21J CRISPRi Gene Perturbation Atlas, Harmonizome

Up-regulated genes (196):
ACOT1, ACSM4, ADAMTS13, ADRA1A, AKNAD1, AKR1C4, ALDH3A1, ANGPTL8, ANKRD34C, ANXA2R, APOL1, APOOL, AQR, ASCL2, ASIC3, ATAT1, ATP2B4, BEST3, BIN2, BLNK, BRAP, BSND, C18orf63, C20orf144, CAMTA2,
CBY2, CCDC27, CCN6, CD22, CDC42BPA, CEMP1, CFAP52, CLDN5, CLDN9, CLEC18A, CLEC4E, COL2A1, CREB3L2, CSF1R, CTBP2, CXCL16, CYP2A6, DHX34, DIO3, DIPK2B, DLGAP5, DNASE1L2, DRP2, DSG1, DYNC2H1,
EEIG2, ELAVL4, ENDOU, EPHB3, ERAS, ERMARD, FNDC9, FOXS1, FRZB, FUNDC2, FUT6, GAST, GFI1B, GMPS, GPBAR1, GPR149, GPR150, GPR27, GPR50, GPRASP3, GPRC5A, GPRC6A, GRIA2, GSC, GSTT4,
GTF3C1, GUCA1C, GYPB, H2BW1, HERPUD1, HTD2, HTR1E, HYOU1, IFI16, IL10RA, IL12A, IL1B, IL36R, IL37, INHBC, IQCF1, IRX4, ISCU, ITGB3, ITGB7, KCNJ15, KCNK4, KCNMB1, KIAA1755, KLB,
LAMP5, LAMTOR3, LIMS3, LRG1, LRP8, LRTM2, LSP1, LYZL6, MAGEA2, MAGI2, METTL25B, MRPS16, MSRB3, MTNR1B, MYEOV, MZB1, NBPF11, NIPAL4, NOTUM, NPAS3, NPBWR1, NPIPA9, NSMF, NUTM2F, ODF1,
OPALIN, OPRD1, OR3A3, OR4M2, OR51I2, OR5H2, PAH, PAX6, PF4V1, PGAM4, PLCH2, PLEK, PRR18, PRSS57, PTGIR, RB1CC1, RBMX2, REN, RFLNB, RGPD3, RGS21, RHOJ, RILP, RIMS1, RRH,
SCEL, SCNN1B, SEC63, SELE, SEPTIN12, SERPINA5, SH3TC2, SIX6, SLC22A16, SLC45A2, SLC6A13, SLX1B, SPO11, SPRR2A, SPTSSA, SRPX2, STPG3, TAPBPL, TBC1D28, TBXT, TCAF2, THRSP, TIMD4, TMEM119, TMEM151A,
TMEM220, TMIGD2, TNFSF11, TNIP3, TNK1, TRIM21, TRIM31, TRIP13, TSPAN19, TTC24, TTC9B, UBE2C, UBIAD1, UPK3B, USF1, VPS72, ZFP36, ZNF354B, ZNF484, ZNF880, ZSCAN5B

Silenced gene: TMEM141
